Organism: Homo sapiens
Source: Harmonizome dataset LINCS L1000 CMAP Chemical Perturbation Consensus Signatures
Set type: small molecule perturbation
Association: gene-small molecule associations by differential expression of gene following small molecule perturbation
Measurement: gene expression by L1000 assay

Increased expression (270):
PTPN1, CD101, MYOG, RHOBTB2, RPL4, TSR3, TRPV6, HEATR1, TTLL4, CLDN6, ETS2, SLC22A13, CNOT7, KPNA1, PLIN3, HTR1E, RAB3GAP1, LINC00474, ELAVL3, TRPV5, INHBC, CYP11B2, NOP2, LAS1L, AGTR2,
ABCB1, LHCGR, TMCC1, SLCO1A2, KXD1, ADGRE2, ZBTB7A, GNL3L, CHST8, TNS3, SHC3, CYSLTR1, SLC18A1, SATB2, EPB41L4B, CDH4, LONP1, NOC2L, NME3, ADGRE3, SIRPB1, BDH1, SPPL2B, GPR157, SLC25A37,
SCN2B, GATAD2A, CHD4, KIF3B, CAPN6, USB1, CSNK1G2, STAU1, NUFIP1, MYO1C, RNF216, HTN1, EPB41L1, MLF2, ZNF444, PLXNA2, INTS11, HTN3, ASH1L, KCNA3, GPLD1, AP2M1, CTDSPL, SMR3B, MYF5,
AP3D1, LILRA1, LTK, PSMC5, ATF7, DDX27, OR7C2, BRD7P3, CPNE1, IGF2BP1, LPP, USP19, ZXDB, HUNK, LDB1, UNC13A, MTUS2, SMG7, CERS4, UBA52, ADAMTS7, ARHGEF10, FABP2, USP13, QTRT1,
SCAI, AHNAK, NUP98, WDR18, CORO7, CHST7, SLC35E1, ZNF787, RPL38, HDAC9, FAM174C, LRRC37A4P, DCAF13, GABRD, POLR2E, ALDH3B2, SEMA6A, TAS2R16, KLF7, P4HB, SRM, PACSIN3, EGLN2, XYLB, MYH15,
ZBTB24, ARHGAP32, CCDC9, CDC42SE1, TFEB, CCNJL, CTNNBL1, CGB3, POLG, TMEM212, TAF6, UAP1L1, SSTR3, POLRMT, CACNA1D, CDH15, NR1H4, EIF3B, TUBGCP2, TGIF2, SLC8A2, TELO2, PIK3R2, MTAP, MOS,
MOGAT2, TBX4, PLCB4, NALF1, KIAA0319L, KBTBD11, SHFL, EEF2, STUB1, CDK6, MROH9, DMD, RUSC2, IFNA16, SLC16A3, PA2G4, TIMM13, XAF1, PTPRT, PRDM14, ERGIC3, ABCB9, ETV5, ART4, ABLIM3,
KCNJ6, SIX5, SDK2, NUDT7, DHX35, CNPY4, RPA4, GNA12, MUC7, DENND3, CC2D2B, HOOK1, EMSY, ARFGEF2, FFAR2, VDAC1, PPAN, KSR1, MYL10, RALGAPB, PTBP1, HACD3, NOP53, UBIAD1, ADORA1,
ITGA3, MRPS34, CCDC82, LILRA2, WRNIP1, ARID3A, MCF2L2, QTGAL, DOHH, SLC4A8, RRP9, ABCD2, GTPBP10, CACTIN, WDR74, ACSM1, NCLN, TBC1D9B, KIFC3, EIF3G, MAFG, NRIP2, C2CD3, DSCR4, IRAK3,
SERPINI2, SBSPON, ADGRB3, BOP1, TSHZ2, GPR162, CDK5R2, TUBBP5, ACE2, RGS5, TARS2, BCS1L, ZBTB44, C8orf44, PRR5, EXOSC5, CAMK2G, THOP1, BBC3, ADAMTSL3, DALRD3, TULP3, PUS1, CDC42BPA, CDKL5,
STRN, INSR, GTPBP3, SLC5A6, CPA4, SLC2A4RG, NUBP2, TAS2R4, RPL36AL, ANK3, SEC14L5, E2F4, MMP28, TRHR, MICAL1, RFX7, GPATCH4, PIH1D1, ZNF696, FRY

Decreased expression (216):
UBE2L6 S100A13 SNRNP27 COQ3 FYN SRGN FBXL5 FABP4 CAT MRPS10 AK1 HDAC4 CASP3 DECR1 PLA2G2A TMCO1 LDHA ING2 ADAMTS2 PSMB9 TSG101 KLHDC2 RAMP2 IMPA1 COMMD3
USP33 PANK2 VBP1 SLC25A4 HADHA SDHC SMARCD3 DUSP14 AGT MYL12A PBK NENF TGDS SCRG1 SLC30A5 PHF11 CRYAB KIFBP HCP5 NDUFV2 PSMG2 RNF5 FRG1 CASP7 LMBRD1
BTN3A3 BDH2 PPP1R8 PDCD10 SGCB SLC25A20 CREM UFSP2 ACTA2 FEZ1 C1D S100A4 IFI16 MSMO1 TIPARP PPP1R2 BTN3A1 HMGB2 MAP2K6 RAE1 KIF11 INTS12 TBL2 STX12 TMEM14A
H2BC21 SORT1 CRIPT HGD BTN2A1 DHX29 CLEC2D C5orf22 CRNN HACD2 PRCP EMP1 TUBB2B IRAK4 CMC2 MBIP VSIG4 DCTN3 RNASE1 S100A3 NUP88 YPEL5 MKLN1 VAMP5 EXOC7
RACGAP1 SH3BGR RIT1 KRCC1 RHCG SNRPB2 CBR4 NFU1 USP1 H2AC6 RAP1B LCMT1 GJA1 TMED5 TENT4A APOO ZDHHC17 SEC23A EIF1B PCMT1 CIDEC F5 PTPN2 H1-2 XPO1
TAF11 CDK1 SAP30 UNC50 TM2D1 HMGN4 PDE6D MYL12B PRRX2 RNF7 COPS4 METTL4 ZNF266 RALYL MICB TRDMT1 PPP2R3C CD3D BCAS2 VPS45 GMNN WTAP TMX4 PIGK GPX3
SPP1 CLEC3B PPP1R12A HOXA2 CAPZA2 VPS54 DUSP11 VRK1 HOXD10 ZDHHC13 CCN5 PIGH TKTL1 UBE2D3 ZNF165 FASTKD3 TIA1 ITK CEP76 CIAO2B MYO6 KDM3A CLEC2B SAR1B TNNI3
NIPSNAP1 MRPS31 PCNA ABCD3 TMOD1 LSM1 ASH2L PEX13 EFNB3 LGALS8 ADGRG2 ATP5IF1 UAP1 MOB1A PRG4 C1GALT1C1 MAD2L1 TRMT5 HP MIS12 MTMR1 PTPRA GHR DPY19L1P1 BCL11B
NMRK1 RANBP9 OXCT1 GOLGA5 PEX19 PHTF2 SH2D1A HLA-DMA LYRM1 SRP54 ODC1 ALG6 COXFA4 TMEM165 NDUFB1 RDH11

Gene list: BRD-K80066561
